Organism: Homo sapiens
Source: Harmonizome dataset LINCS L1000 CMAP CRISPR Knockout Consensus Signatures
Set type: gene perturbation
Association: gene-gene associations by differential expression of gene A following perturbation of gene B
Measurement: gene expression by L1000 assay

Increased expression (250):
NVL, CXCL8, FXYD2, RB1, DEGS1, IFI6, CXCL1, MBOAT7, LTB, MAOA, MAL, PLK1, EZR, MME, ECM1, IFIT1, EAF2, GJA1, NT5E, LRRN3, TFPI2, EPHB2, RCBTB2, CXCL3, ERAP2,
TSC22D3, RGCC, PRPF4, NEDD9, BIRC3, AQP3, SLC12A2, BPHL, TXNDC9, KCNJ16, LCN2, ADM, RUBCNL, TKTL1, KLF6, KIF2C, IRF7, SLC25A46, MKI67, LAMP3, CXCL2, NUDT4, TUBB2A, KLK10, PWP1,
CAMK2N1, MYO1B, MEF2C, PRB1, SWAP70, CCNB1, CASP2, TCL1A, AOC1, LRP4, TSPAN1, HOXB7, LXN, DPEP1, EDN1, CAV2, LPXN, CGGBP1, YPEL5, UGCG, FOSB, SNHG32, COG7, LIMA1, FBXO28,
TUFT1, F2RL1, VAMP8, CD34, DIPK1A, CD79B, EGR1, ETFB, HDAC9, DNTT, TNFSF10, RGS10, EFEMP1, E2F2, KRT20, DYRK3, RHOB, ATP2A3, IFI44, ZNF395, MX1, RELB, PMAIP1, DEFB4A, S100A7,
NPR3, MMP12, SP110, WWC1, ZNF185, PRB4, ISG15, PDZK1IP1, GPA33, CD27, HERC5, TDP2, SH3TC1, CHRNA3, CKAP2, FRMD4B, DHRS9, ARMCX1, CIAO3, CD2AP, SLC3A1, JUND, H2AC6, BLNK, NPR1,
UBE2NL, H1-2, LPO, TPM4, FLRT3, NPEPL1, ST13, MLF1, PAPSS2, KCNJ15, IER5, RGS2, NEBL, KLF4, MCAM, RHCG, MZB1, HSPA1A, IFIT5, ITGA5, CCNB1IP1, PBX3, ANGPT2, CEMIP, DNAJB9,
SRGN, CDH16, EGLN3, IVNS1ABP, STEAP1B, TMEM14B, RAB11FIP1, NR4A3, MAB21L2, CA9, MRPS16, IFT57, UBXN4, GBA3, PYY2, NFKBIE, CDC45, RRM1, TGFBR2, SLC4A4, POU2AF1, ASNSD1, PTBP2, CDC5L, NEDD4L,
SSR3, CYP51A1, ADGRG6, CASP7, HOXB6, PCDH9, TGFB2, HSPB1, ATP6V0A4, ICOS, GTF3C4, SRP72, DSTN, NOL12, S1PR1, CD1B, CA6, CTBP2, GPR143, TBC1D15, BAMBI, LPAR6, CD79A, CARMIL1, MCUR1,
MUC2, IGF2BP3, TPX2, GSTZ1, HSD11B2, DHFR, PSMB8, DCTN4, HIVEP2, HAT1, RNF167, GP1BB, CCNI, LGALS4, KLK7, HMGCS1, PIP5K1A, BUB3, BCL10, GRB14, CCT8, RGS1, CKS2, MISP, MICA,
IKZF5, SELE, MAST4, CNPY3, LORICRIN, H2BC5, ATP6V1A, CRIM1, EFNA3, TTC1, GADD45A, EPHA4, IFIH1, FKBP5, IL6ST, BIRC2, NPM1, VEGFA, TSPAN12, TRIM38, NANS, PPBP, FJX1, PRSS21, TCTN2

Decreased expression (248):
SERPINA1, BEX1, CXCL12, GABRP, ALB, PEG3, C1S, SELENOP, FGF13, AZGP1, DNAJA3, ASPN, KRT19, SERPINF1, NID1, LTF, CADM1, NTRK2, SFRP4, A2M, GAS1, C1R, ID1, ADH1B, DCN,
DLK1, CRISP3, TIMP1, ABCA8, NIT1, CP, APOD, SOX9, PDGFRL, FABP4, CXCL10, SCGB1D2, APOB, C3, SOX11, TMEM176B, DHRS2, CXCL9, PMP22, CPVL, LUM, KRT18, CFB, ITM2A, TLCD3A,
C1QA, SERPING1, F3, CLU, MAN2A1, NPY1R, SCGB2A2, TSPYL5, GOLGA8A, CST3, CCL19, RTN1, C1QB, SYNE3, TNFRSF1A, PLPP2, EPHX1, GATM, MMP2, TPBG, PCSK6, AHSG, SLC24A3, GPC3, SLC26A2,
PDGFD, APOA2, KRT15, STC2, CILP, TM4SF1, TAGLN, MFAP5, MICAL2, PRDX2, CD163, CPB1, HSD17B2, TMEM158, CCL4, COL3A1, MS4A4A, TGFBR3, PLXNC1, ZNF512B, OGT, MAGEA3, CSRP1, ACADVL, UGT2B28,
BEX3, SPARCL1, CDC20, HYOU1, PPM1H, TPSAB1, PPIF, SIRT3, G0S2, TFF3, GLUL, CHI3L1, PRKCB, ZCCHC24, KRT7, NES, SFRP1, NR2F1, APOA1, RNPS1, LGR5, ECM2, TSPAN7, KRAS, ITIH2,
CXCR4, CAMKK2, NLGN4X, XYLT1, MBOAT2, FGG, STEAP3, IQGAP2, CDO1, TBC1D16, CFD, PLXND1, OBSL1, HSD17B11, GRIA2, TMT1A, NACC2, DEPTOR, AGT, GAS7, SUB1, GSTA1, KRT23, CES1, PXDN,
EPAS1, FMOD, MT1X, IRAK3, PSTPIP2, RAPGEF5, MAGEA12, SUPV3L1, STK26, IKZF1, SERPIND1, KIF5B, B4GALT5, EIF5, MFAP4, GSAP, DAAM2, PAFAH1B1, FCGRT, SNAI2, FRY, EML3, FCGR2A, CPA3, ORM1,
LMO2, CNN3, ALG6, HLA-DQA1, IFITM3, SLC39A14, OGN, SERPINA6, PTN, TNFAIP6, GZMA, POLR2D, DHCR24, ANPEP, TYMP, COL14A1, SERPINA3, GABRE, SYNGR2, EEF1A2, CRABP1, CD302, DPT, ELAPOR1, DNM3,
IDO1, ADIRF, RTL8C, ACSL5, IFITM2, NAP1L3, ABAT, ANKRD10, PGBD5, GZMB, TBC1D2B, CALCA, PPP2R2B, ISLR, SELENBP1, SERPINE2, CHD7, DIXDC1, BCAP31, ARID4A, KLHL41, FGL2, SPEN, MBL2, MXRA5,
FKBP1B, RXRA, PPIB, AMBP, GPI, SLC2A10, CA3, LCP1, AP3D1, IGFBP5, FBLN1, ADIPOQ, CALR, PTGIS, TLR4, SOS2, HMGCS2, SCPEP1, ACTB, HMGN3, ERBB2, TCN1, MNDA

Set: PDILT
protein disulfide isomerase-like, testis expressed.  (NCBI Entrez Gene Database, 204474)
Link: https://ncbi.nlm.nih.gov/gene/204474
